Organism: Homo sapiens
Source: Enrichr library L1000 Kinase and GPCR Perturbations
Set type: genes differentially expressed after knockdown, knockout, mutation or overexpression of the named gene
Resource: https://clue.io/

Up-regulated or higher (300):
SEMA3D, RPL27, PIGO, UGGT1, HTR5A, NUP54, FJX1, PTGES2, UBP1, H1-4, ZNF155, CXCL2, TPT1, TRPC5, SLC12A4, MTRF1L, KLHL4, OR7A17, EEF1G, WDR74, SNX29P2, RPS4X, RAD52, SFI1, POM121L9P,
GMPPA, STAG3L1, CD28, FAM3A, RPL32, CHRNB4, GNG3, CYP2A7P1, GNRH1, GNPAT, HEMK1, MYH15, GRAMD1B, CCDC181, EDDM3B, REV3L, ABCC2, FBXO4, JAK2, CCT8L2, MRPS18C, ABCG1, GOLGA4, P2RX3, RPGR,
TRAPPC8, RPL13A, CEP135, ZNF544, TEDAR, TRIM9, CIDEC, SNORA21, LBX1, USP34, RBM26, ZNF224, PHF20L1, RASGRP2, ZIM2, TRMT9B, AK2, CCR6, PIN1P1, FOXL1, NUP155, KCNJ12, RPS19, MAGI1, PCNX2,
HOXA6, TTLL5, RYR3, HSD3B2, SIGLEC1, DKK2, CYLC1, KCMF1, NEK1, MICOS10P1, CCDC40, KCND2, KCNK12, MSH4, NEURL1, PRKN, ONECUT2, CADPS2, XYLB, HSPE1, NDUFB7, BDNF, CIAO1, H2BC12, ATP9B,
HCN2, PYGO1, AMBRA1, LDHC, ASMT, ARID4B, MRC2, NAV3, EPB41L4A-DT, MCF2, WDR25, OSBPL10, DNPEP, ZNF334, SLC49A3, EMC9, CAMK2B, GALR1, ATRX, OTUD4, RPS23, CDHR1, PHLPP1, RPS18, FOXB1,
RBFA, FBL, KAT5, PKN2, NOP16, HOMER1, IDE, SLC25A14, DAPK2, SMG8, HS3ST3B1, RPL23A, CASP8, ZFP69B, PABPN1, SRPK2, GOLGA2, PIAS2, DZANK1, RPS10, DENND5A, GRIA3, ZSCAN12, FLJ21369, CYP2C9,
RBBP5, TRAF3IP3, SCN11A, ZNF492, DOCK9, SIRPG, TNP1, ADCYAP1R1, PLA2G6, WAPL, FAM182B, HDGFL3, MGAT4C, KBTBD2, RRS1, CLTC, ADAMTS5, AKR1C4, RASSF1, SCNN1G, HTR2C, MAMLD1, MADD, BAZ2A, CDK5R2,
LOC51145, P2RX5, PPM1A, TRD, CTDSP1, VWA7, CPEB3, LRRC49, ZNF408, SPATA6, EDDM3A, ING1, FOXD2, NPR3, PLCE1, GPR157, ALOX15B, H2BC3, ANKRD36, TRIM31, F13B, PDHA1, USP53, SCAI, ZNF7,
LOC400084, WDR41, TESMIN, HRH1, ATP5F1D, IRF3, SMAD6, TPSG1, ZC2HC1C, PAPOLG, RPL37A, CCNK, DCAF13, CCL5, ADRB1, ZFP2, NAALADL1, NME3, COX5B, TPTE, TDRD7, PHC3, PDE9A, GADD45GIP1, RPL28,
VPS9D1, CASKIN2, NACA2, MEOX2, DOCK5, RPL21, ALMS1, RBP1, SPI1, TDG, H1-6, SACK1E, LHCGR, LOC647070, MYH8, TOMM40, CFAP44, CDH8, DENND5B, SMIM14, KLHL28, SLC22A3, LCE2B, SCN7A, TEC,
ERICH1, RHBDD3, FOXL2, SMC5, RPL24, ZBTB7A, PCDHA2, YPEL1, DR1, RALGPS1, FDXR, GAS2, JADE2, ANKS1B, ATF7IP, NTRK3, PRKAA2, NRG2, FAM89B, HLA-DRB4, PDZD7, PSPH, S1PR1, CKAP4, CMKLR2,
IFT25, LIME1, KRTAP5-9, COPG1, RPL7A, PLCH1, EEF1A1, ZNF391, NR5A2, FAABTP, ZIC4, FXYD7, WARS2, BLZF1, FLJ11710, RPL30, ASIC3, EXO5, EVX1, LPAL2, KCNA2, USP1, PITX3, EGR4, MED24

Down-regulated or lower (300):
CASQ2, RFPL2, IHH, CACTIN, SKA1, PUM3, RECQL5, SNAP23, ATP6V1G2, ARHGAP24, NMT1, NCKIPSD, MIEF1, SLC18A2, CRLF2, NDUFA9, APTX, CAST, TAC3, PRKACG, PSG11, PLIN2, SNUPN, MCM10, CENPO,
MPL, RPS6KB2, JUP, NAA11, HPS1, SERPINF1, MYO1D, AKAP11, KIFAP3, LOC100134713, ZMYM6, LRRN3, PLCD1, SPAG7, LOC79999, TMEM41B, HERC3, HNF4G, PLOD3, FAT2, PART1, CCL16, RPLP0, GTPBP2, GOT2,
SIRT5, UBE2D2, CDC25C, PLPP1, KANK3, CYB5A, CYB5R3, EIF4EBP2, B4GALNT1, ABCC10, TOLLIP, MPV17, SHCBP1L, ADAM19, MUC3B, GAL3ST4, BMPR1A, PRAMEF11, SLC7A8, ACOX1, OR12D2, MUC8, LRRC37BP1, CASR, BMP6,
AQP6, EXOSC7, PIGL, DGCR11, IBA57, FASTK, TMEM59L, GTPBP3, GABRG3, GDAP1, NHLH1, FN1, LOC81691, SERPINB5, LPO, RPE, ATG10, NHERF4, KCNA10, ERAP1, TGFBRAP1, CORO7, ZKSCAN3, CD46, TAGLN,
RHOD, GLO1, LIMS2, HSF1, ZNF688, DSN1, N4BP3, RAN, GM2A, CBX5, PLK4, GLYAT, MON1B, ZBTB7C, RPL29, RNASE1, IL3, GMNN, OR5I1, BIN3-IT1, ATP10B, LOC440792, ATOH1, FBXL18, PSMD11,
CORT, C10orf95, SMAD9, MMACHC, CYP4A22, FRK, AAK1, CEACAM3, SOBP, MVK, NVL, EDC3, PRB3, PSG9, FXYD1, DAPP1, CHCHD3, ZNF813, ABHD18, MATN1, USP11, P2RY14, ERCC8, PCDHA9, PHLDA1,
HIRIP3, DDOST, TSPO2, TONSL, OXT, LOC100508797, DNAJC8, ZNF133, DNMT3L, SLC39A9, MED15, POLDIP3, SNX13, GTF3C2, SLC6A5, CCDC30, RNASEH2A, VBP1, CFAP70, CD44, HUS1, TRIM23, TCP11, AAR2, DCP2,
LYZ, KRT5, KIAA0930, NFS1, GSTM2, ZBTB5, UBE2L6, MBNL2, SLC22A6, FAS, EXPH5, KLHL26, MIPEP, SLC10A2, CLEC4E, GNA14, POPDC2, LOC100507284, GPR107, UBOX5, YY2, SH3PXD2A, STEEP1, SRCAP, ARHGAP5,
TUBB3, RPN1, TIMCC, L2HGDH, PIP5K1C, GPR50, PSMB2, RGCC, LTB, MAP3K10, SH3TC2, MLXIP, RFPL3, JPH2, LYPLA2P1, FIRRM, CDH22, LARP4B, TNFRSF21, ZNF35, STYXL1, KIF25, BACE1, POP1, KCNMB3,
OR52A1, PXDN, CBX1, MMP19, CLEC3B, PKD1, KRT36, INHBC, RPS7, C14orf132, DKFZP434A062, ALS2CL, FOXRED2, ST14, SPAG5, EXO1, ARID3A, PELP1, TRIM10, VAMP1, CENPB, IPO8, HDAC5, KIR2DL5A, GDF15,
RHO, DAO, OR1A1, RHBDL1, PTCD1, VPS52, WIZ, ZHX3, OR10H1, PPP1R12B, PMS2P2, BCL2L13, HNF4A, HLA-DRB6, LINC00652, TAPBP, VEGFA, PARVA, TBX4, CSTF2, ACTA1, FUT3, RORB, ROCK2, GJA8,
TMEM40, DEXI, VRK2, CCL22, KIF20B, ADAM20, PIM1, CELA2A, FAF2, LPAR3, FANCI, IL22, AMELY, PSMD2, SLC13A4, PXN, LAMB3, BTK, ST8SIA3, CES1, CEACAM5, PCNA, BIRC5, FBLN2, FILIP1L

Gene list: OR10Z1 knockdown 96h HEPG2
